Compound: caffeic acid
Species: Homo sapiens
Database: DSigDB
Evidence: expression signature from Connectivity Map microarrays

Down in MCF7 cells (1):
S100A8

Down in PC3 cells (29):
ANP32A, ASPH, ATP6V1A, CANX, CHM, CLIC4, DDX3X, DLG1, EML4, GALNT4, GDI2, ITGA6, MET, PHTF2, POC1B-GALNT4, RDX, SCAMP1, SEC23A, SENP2, SKP2, SLC16A1, SNAP23, SPTLC1, SRPK1, TAF9B,
TBL1XR1, TMED2, UBA6, YWHAE

Up in PC3 cells (8):
EEF1D NPEPPS RPL14 RPL38 RPLP2 RPS11 SNRPE TCF3
